Cysteamine (hydrochloride)_LOX-IMVI
Homo sapiens, Harmonizome dataset Tahoe Therapeutics Tahoe 100M Perturbation Atlas

Cysteamine (hydrochloride) perturbation in LOX-IMVI cell line (Tahoe Therapeutics)

Set type: drug perturbation
Association: gene-drug perturbation associations by differential expression of gene following drug perturbation
Measurement: gene expression by RNA-seq

Increased expression (100):
EXT1, EFNA5, MT2A, GAPDH, FTL, ACTG1, SAMD4A, RUNX1, PTPRG, NAV1, ABL2, TEAD1, RPS6, IMMP2L, ASPH, EGR1, RPLP1, NALF1, HDAC9, SIPA1L1, KIAA1549L, HMGA2, MAML2, ALCAM, FLNA,
ASAP1, HSP90AA1, PBX3, DTNA, PRKCE, ZNF638, RPL28, SDCCAG8, JMJD1C, MARCHF4, RPS2, HSPA8, TLE4, PRKG1, CALD1, RPL27, ZSWIM6, APLP2, EIF4G3, NABP1, SATB2, IGF2BP2, GPHN, RPS19, SAMD3,
KCNMA1, SIPA1L3, CD44, MCL1, MSN, ATXN1, NEDD4L, SRRM2, CD163L1, USP34, FOXP1, HIVEP2, KDM2A, RPL36, ANK3, GLIS3, TMBIM6, CCN2, CREB5, PALM2AKAP2, DOCK1, GLIPR1, LOC112694756, ITGA3, CMIP,
BRD2, RPS12, KLHL29, RPS20, RNF213, KIAA1217, AGO2, MGAT5, DSCAM, PTPRD, INTS6, BPTF, KCNQ3, SASH1, KPNA4, PFKFB3, MPRIP, SPATS2L, PPP3CA, TRIO, BNIP3, RPL13A, MAPKAP1, PLCB1, NCOR2

Decreased expression (100):
VIM PTMA HSP90B1 HSPA5 ERO1A NPM1 HSP90AB1 MMP12 AKAP12 UBC NAMPT CALM1 KDM3A TMSB10 SPAG9 UBR5 AHNAK HNRNPU ELL2 RPS27A LSAMP ITGB1 NUP58 YWHAZ PSMD14
CANX RPS24 ZNF292 RAD21 FN1 WSB1 CD109 UGCG RBM39 QKI ZMYM2 MAP3K2 RYBP EIF3E RLF RNF145 WAC NAP1L1 USP3 RBPJ WDR45B ZNF207 CDK17 DYRK1A ZFAND3
ADAM9 OGA HELZ NCKAP1 FUBP1 PNISR FAM162A TFG PCBP2 ANXA2 TMEM123 SBF2 PUM2 PGK1 PARD3 GARS1 FNDC3B TOP2A MARCHF6 KMT2E APP NOP58 SEPTIN7 PDIA3 ACTR3
WDR43 MKLN1 PHIP ARID4B MAP4K5 SMG1 ARL6IP1 GNAS PDIA6 ECT2 PJA2 RAB3GAP1 TAF1D PKM PPP2R2A PAWR RAB1A EPB41L2 MATR3 CTNNA1 HIF1A SINHCAF TMEM263 PDPK1 IER3
